# CPC006 SKMEL1 6H-curcubitacin i-10.0

Organism: Homo sapiens
Source: Enrichr library LINCS L1000 Chem Pert
Set type: genes differentially expressed after treatment with a drug or compound
Resource: https://clue.io/

Up-regulated or higher (96):
- ABCA5 (ATP binding cassette subfamily A member 5)
- ACTB (actin beta)
- ACTL7B (actin like 7B)
- ACTL8 (actin like 8)
- ADCY2 (adenylate cyclase 2)
- ADH5 (alcohol dehydrogenase 5 (class III), chi polypeptide)
- AKAP8L (A-kinase anchoring protein 8 like)
- ALG8 (ALG8 alpha-1,3-glucosyltransferase)
- APBB2 (amyloid beta precursor protein binding family B member 2)
- APOE (apolipoprotein E)
- AQP1 (aquaporin 1 (Colton blood group))
- ARHGAP26 (Rho GTPase activating protein 26)
- ATP1A1 (ATPase Na+/K+ transporting subunit alpha 1)
- ATP2B3 (ATPase plasma membrane Ca2+ transporting 3)
- BCAR3 (BCAR3 adaptor protein, NSP family member)
- BCLAF1 (BCL2 associated transcription factor 1)
- BRD3OS (BRD3 opposite strand)
- CALU (calumenin)
- CAP2 (cyclase associated actin cytoskeleton regulatory protein 2)
- CAPRIN1 (cell cycle associated protein 1)
- CBLL1 (Cbl proto-oncogene like 1)
- CCKAR (cholecystokinin A receptor)
- CCL25 (C-C motif chemokine ligand 25)
- CCNC (cyclin C)
- CCND2 (cyclin D2)
- CD58 (CD58 molecule)
- CDK13 (cyclin dependent kinase 13)
- CEP104 (centrosomal protein 104)
- CHD8 (chromodomain helicase DNA binding protein 8)
- CHML (CHM like Rab escort protein)
- CLEC16A (C-type lectin domain containing 16A)
- CLPP (caseinolytic mitochondrial matrix peptidase proteolytic subunit)
- CNTNAP2 (contactin associated protein 2)
- COPZ2 (coat protein complex I subunit zeta 2)
- CPNE6 (copine 6)
- CRBN (cereblon)
- CREB1 (cAMP responsive element binding protein 1)
- CREB3L1 (cAMP responsive element binding protein 3 like 1)
- CSNK1A1 (casein kinase 1 alpha 1)
- DICER1 (dicer 1, ribonuclease III)
- DIMT1 (DIM1 rRNA methyltransferase and ribosome maturation factor)
- EI24 (EI24 autophagy associated transmembrane protein)
- EPB41L2 (erythrocyte membrane protein band 4.1 like 2)
- EPS8 (EGFR pathway substrate 8, signaling adaptor)
- ERAP1 (endoplasmic reticulum aminopeptidase 1)
- FAM184A (family with sequence similarity 184 member A)
- FBXL12 (F-box and leucine rich repeat protein 12)
- FOXC2 (forkhead box C2)
- GAPDH (glyceraldehyde-3-phosphate dehydrogenase)
- GUF1 (GTP binding elongation factor GUF1)
- HEY1 (hes related family bHLH transcription factor with YRPW motif 1)
- HIGD1B (HIG1 hypoxia inducible domain family member 1B)
- HIGD2A (HIG1 hypoxia inducible domain family member 2A)
- HSP90B1 (heat shock protein 90 beta family member 1)
- HSPH1 (heat shock protein family H (Hsp110) member 1)
- HUNK (hormonally up-regulated Neu-associated kinase)
- IL17RC (interleukin 17 receptor C)
- INVS (inversin)
- ISYNA1 (inositol-3-phosphate synthase 1)
- LSM14A (LSM14A mRNA processing body assembly factor)
- MARS1 (methionyl-tRNA synthetase 1)
- MELK (maternal embryonic leucine zipper kinase)
- MNAT1 (MNAT1 component of CDK activating kinase)
- NENF (neudesin neurotrophic factor)
- NOVA2 (NOVA alternative splicing regulator 2)
- NPBWR2 (neuropeptides B and W receptor 2)
- NRG1 (neuregulin 1)
- ODR4 (odr-4 GPCR localization factor homolog)
- P4HA2 (prolyl 4-hydroxylase subunit alpha 2)
- PATJ (PATJ crumbs cell polarity complex component)
- PGAM1 (phosphoglycerate mutase 1)
- PIP4K2B (phosphatidylinositol-5-phosphate 4-kinase type 2 beta)
- PKLR (pyruvate kinase L/R)
- PLPP1 (phospholipid phosphatase 1)
- PLXNA1 (plexin A1)
- PMP22 (peripheral myelin protein 22)
- POU3F1 (POU class 3 homeobox 1)
- PPP1R14B (protein phosphatase 1 regulatory inhibitor subunit 14B)
- PTK2B (protein tyrosine kinase 2 beta)
- RAD50 (RAD50 double strand break repair protein)
- RASGRP2 (RAS guanyl releasing protein 2)
- RBM15B (RNA binding motif protein 15B)
- RNF34 (ring finger protein 34)
- RPS6KB1 (ribosomal protein S6 kinase B1)
- TADA3 (transcriptional adaptor 3)
- TCERG1 (transcription elongation regulator 1)
- TJAP1 (tight junction associated protein 1)
- TLCD3A (TLC domain containing 3A)
- TMOD1 (tropomodulin 1)
- UBQLN2 (ubiquilin 2)
- UTP14A (UTP14A small subunit processome component)
- ZNF451 (zinc finger protein 451)
- ZWILCH (zwilch kinetochore protein)
- ZWINT (ZW10 interacting kinetochore protein)
- ZXDB (zinc finger X-linked duplicated B)
- ZXDC (ZXD family zinc finger C)

Down-regulated or lower (55):
- DOK4 (docking protein 4)
- CIB2 (calcium and integrin binding family member 2)
- CDC5L (cell division cycle 5 like)
- BBS4 (Bardet-Biedl syndrome 4)
- TBC1D31 (TBC1 domain family member 31)
- CCL5 (C-C motif chemokine ligand 5)
- CD3E (CD3 epsilon subunit of T-cell receptor complex)
- FLT1 (fms related receptor tyrosine kinase 1)
- EHMT1 (euchromatic histone lysine methyltransferase 1)
- FBXW10B (F-box and WD repeat domain containing 10B)
- FAM53B (family with sequence similarity 53 member B)
- COX5A (cytochrome c oxidase subunit 5A)
- LINC01565 (long independently transcribed non-coding RNA 1565)
- CBFA2T2 (CBFA2/RUNX1 partner transcriptional co-repressor 2)
- BMP15 (bone morphogenetic protein 15)
- ZNF862 (zinc finger protein 862)
- NR3C2 (nuclear receptor subfamily 3 group C member 2)
- COPZ1 (coat protein complex I subunit zeta 1)
- NR3C1 (nuclear receptor subfamily 3 group C member 1)
- EIF5B (eukaryotic translation initiation factor 5B)
- CLEC1B (C-type lectin domain family 1 member B)
- PRPF18 (pre-mRNA processing factor 18)
- DTNA (dystrobrevin alpha)
- BDH1 (3-hydroxybutyrate dehydrogenase 1)
- CTNNA1 (catenin alpha 1)
- CCDC7 (coiled-coil domain containing 7)
- ASPH (aspartate beta-hydroxylase)
- GZMK (granzyme K)
- GPRASP3 (G protein-coupled receptor associated sorting protein family member 3)
- ARHGEF6 (Rac/Cdc42 guanine nucleotide exchange factor 6)
- MFSD1 (major facilitator superfamily domain containing 1)
- KLHL22 (kelch like family member 22)
- EED (embryonic ectoderm development)
- B4GALT7 (beta-1,4-galactosyltransferase 7)
- ELK1 (ETS transcription factor ELK1)
- TLR4 (toll like receptor 4)
- PLEKHH3 (pleckstrin homology, MyTH4 and FERM domain containing H3)
- GPR85 (G protein-coupled receptor 85)
- CRTAP (cartilage associated protein)
- HAVCR1 (hepatitis A virus cellular receptor 1)
- ZNF821 (zinc finger protein 821)
- CAPN9 (calpain 9)
- ASMT (acetylserotonin O-methyltransferase)
- ACBD3 (acyl-CoA binding domain containing 3)
- SLC27A3 (solute carrier family 27 member 3)
- KEAP1 (kelch like ECH associated protein 1)
- LPAR2 (lysophosphatidic acid receptor 2)
- B3GNT3 (UDP-GlcNAc:betaGal beta-1,3-N-acetylglucosaminyltransferase 3)
- BPIFA1 (BPI fold containing family A member 1)
- ATP8B2 (ATPase phospholipid transporting 8B2)
- DR1 (down-regulator of transcription 1)
- ALDOA (aldolase, fructose-bisphosphate A)
- GALE (UDP-galactose-4-epimerase)
- GID8 (GID complex subunit 8 homolog)
- COPB2 (coat protein complex I subunit beta 2)
